Transcriptom Fibrin-Gel Bead Assay GSE154546 1
Homo sapiens, Enrichr library RNAseq Automatic GEO Signatures Human

Study: GSE154546
Set type: genes differentially expressed between conditions of a GEO RNA-seq study

Up-regulated or higher (250):
AADAT, ACSL5, AEBP1, AHCTF1, AKT3, ALX1, AMPH, ANGPTL2, ANTXR1, AP5M1, ARHGAP21, ARHGAP32, ARHGAP42, ARHGEF40, ARL11, ARSK, ASXL3, ATXN10, AUTS2, B3GALT1, BACE2, BAIAP2L1, BOC, C14orf132, C3orf70,
C6orf141, CACNG7, CACNG8, CCDC88A, CD79B, CDC25B, CDC42EP4, CDKN2B, CEMIP2, CHST7, CLCN4, CLEC11A, CLEC2B, CLIC2, CMC4, CMKLR1, CNTROB, COL3A1, COLEC12, CPXM1, CTSL, DGKH, DNASE1L3, DNM1, DPYSL2,
DTL, DTX3, EBF1, EBF3, EDNRB, EHBP1, ELFN1, EPB41L2, EPHA7, EPHB1, ERI1, ETS1, EVI2B, EXOC5, EXTL3, FAM110A, FAM13C, FAM3C, FAM74A4, FAR1, FARP1, FAT3, FILIP1, FOLH1, FXYD6,
FYN, GAB1, GALNT14, GCNT4, GHR, GIPC3, GMFG, GNG2, GPHN, GPR137C, GPRIN3, GPSM3, GRIN2D, GSK3B, GSTA4, GTF3A, GVINP1, GYPC, HACD4, HENMT1, HEPH, HGF, HIC1, HIPK2, HNMT,
HOXD8, IGF2, IL16, ITGB5, ITPRIPL1, JARID2, KCNC4, KCNIP3, KCTD3, KIAA0408, KIF21B, LARGE1, LCP2, LPAR4, LRRC4B, LYVE1, MAGEE1, MAP2K6, MARCKS, MBD2, MBNL3, MBOAT2, MCUR1, MEF2C, MEOX2,
MIS18BP1, MLF1, MPP1, NADK2, NAV1, NEBL, NECTIN1, NEDD1, NEURL1B, NOS2, NPR1, OSBPL10, OSBPL8, PAK1, PAPSS2, PAQR8, PARP16, PBX3, PCDH19, PCNT, PCSK1, PDE2A, PGAP4, PGM2L1, PIEZO2,
PIP4K2C, PITPNC1, PITPNM2, PLCL1, POPDC1, PPP2R5D, PRDM8, PRKAR1A, PRKCD, PRKD1, PTGR3, PTK7, QSER1, RAB23, RAB31, RAD21, RANBP17, RARG, RBM24, RBPMS, RGS17, RHOBTB3, RNASEH2B, RNASEL, RNF144A,
RNF2, RNF20, RYBP, SAMD4B, SANBR, SCARF2, SCML2, SDE2, SHANK1, SHISAL1, SLC25A24, SLC26A6, SLC27A3, SLC2A12, SLC2A13, SLC37A2, SLC41A1, SLC66A1LP, SLC9A5, SLF2, SMTN, SNAI2, SOS2, SPATS2L, SPIN4,
SPOCK3, SPX, SRRM3, SSBP3, STIM2, STK10, STK32B, SUB1, SYCP2, SYNE3, SYT17, TADA3, TBC1D19, TBC1D4, TBPL1, TBXAS1, TET1, TGFB1I1, TIAM1, TLE3, TLL1, TM4SF18, TMEM108, TMEM156, TMEM200B,
TMEM233, TMEM37, TMOD2, TP53I11, TRIM24, TSHZ1, TSPAN12, TTC21B, TUSC3, UPRT, USP13, VAT1L, VAV3, VWA1, WDR45, WFS1, WIPF1, WWP1, XYLT1, YES1, ZFP69, ZFYVE16, ZHX1, ZNF532, ZNF90

Down-regulated or lower (250):
A4GALT ABCA3 ABR ACE ACKR3 ACKR4 AGPAT3 AGRN AHNAK2 AIF1L AKNA ALCAM ALDH5A1 ALS2CL ANKRD1 ANKRD55 ANO5 ANO8 ANXA3 AP3M1 ARVCF ATP6V0E2 ATP9A BBLN BCL7A
BEND7 BLTP3A BMX BRI3BP C17orf58 C1orf115 CABLES1 CADM1 CADM4 CAMK1 CC2D1A CCDC125 CCDC69 CELSR2 CEP170B CFAP46 CGNL1 CLIP1 CLU COMMD7 CPPED1 CRACD CSF2RB CTC1 CTSZ
CTXN1 CYB561 CYFIP2 CYP2U1 CYSTM1 DBNDD2 DDRGK1 DEAF1 DMRTA1 DPP7 E2F5 ECHDC2 EEF1A2 EFEMP1 EHD1 ENPP4 ENTREP1 EPB41L3 EPHA2 ERAP1 ERC2 EVA1C EXOC6 F11R FAM124B
FAM174B FBXO25 FIG4 FLNB FN3K FOXC2 FOXP4 FRAS1 FRMD5 FUCA1 FUT1 FZD3 FZD5 GALNT10 GALNT2 GAMT GBGT1 GCNT2 GMPR GOLGA2P7 GPD1L GPER1 GPR146 GPR160 GRIK5
GUCY1A1 GYG1 HAGH HAPLN3 HDDC3 HES2 HOXD9 HSPA4L HSPG2 HTR1B IL4R IRAK1 ITGA3 KIF21A KLHL23 KLHL26 KLHL4 KRT19 LAMA3 LIMS2 LMTK1 LRIG1 LRSAM1 LTBP4 LY6G5C
MAN2A2 MANSC1 MARK1 MARVELD2 MATCAP2 MCRIP2 MCUB MEGF6 MGARP MIF4GD MKNK2 MMP28 MTARC2 MVP MYCL MYEF2 MYRIP NAAA NADSYN1 NAXE NBEAL2 NDRG4 NEIL1 NFE2L3 NHERF1
NLRX1 NME3 NPAS2 NRARP NRK NTN4 P4HTM PARP12 PCBD1 PDGFD PERP PHF10 PHKB PIGZ PLCB4 PLCXD2 PLEKHA7 PLPBP PNMA8A POMT1 PPM1H PPP1R35 PRDX2 PRICKLE1 PTPRF
RAPGEF1 RGS11 RHPN1 RNF144B RNF208 RNPEPL1 RRM2B RTN3 RWDD2A SAMD10 SAMD12 SEMA4D SERGEF SERTAD4 SH3GLB2 SHC2 SHTN1 SIRPA SIRT7 SLAIN1 SLC16A14 SLC25A23 SLC25A29 SLC2A11 SLC35F2
SLC37A1 SLC41A2 SLC47A1 SLC48A1 SLCO4A1 SNAP91 SNCA SPINT2 SPR SPTBN2 ST8SIA6 STX11 SYNGR2 SYNPO TCN2 THBS1 TJP2 TM6SF1 TM7SF2 TM7SF3 TMEM106C TMEM123 TMEM132A TMEM184B TMEM25
TMEM38A TMEM62 TNFRSF11A TNIK TOP6BL TPD52 TRAPPC9 TRBC2 TRIM46 TSPAN7 TTC13 TTLL7 TUBA4A UBXN2B VAMP8 WNT9A ZBED3 ZDHHC2 ZDHHC21 ZDHHC24 ZFP92 ZMAT1 ZMIZ2 ZNF641 ZSWIM5
